Organism: Homo sapiens
Source: Harmonizome dataset CMAP Signatures of Differentially Expressed Genes for Small Molecules
Set type: small molecule perturbation
Association: gene-small molecule associations by differential expression of gene following small molecule perturbation
Measurement: gene expression by microarray

Increased expression (96):
- ADRA1D (adrenoceptor alpha 1D)
- ALDH2 (aldehyde dehydrogenase 2 family member)
- ALDOAP2 (ALDOA pseudogene 2)
- AMPD1 (adenosine monophosphate deaminase 1)
- ANGPTL2 (angiopoietin like 2)
- ANKLE2 (ankyrin repeat and LEM domain containing 2)
- APOL3 (apolipoprotein L3)
- ARNT (aryl hydrocarbon receptor nuclear translocator)
- ATF3 (activating transcription factor 3)
- ATP2A1 (ATPase sarcoplasmic/endoplasmic reticulum Ca2+ transporting 1)
- CCDC71 (coiled-coil domain containing 71)
- CCL27 (C-C motif chemokine ligand 27)
- CCN3 (cellular communication network factor 3)
- CCRL2 (C-C motif chemokine receptor like 2)
- CD22 (CD22 molecule)
- CD300C (CD300c molecule)
- CD48 (CD48 molecule)
- CD53 (CD53 molecule)
- CD6 (CD6 molecule)
- CDHR1 (cadherin related family member 1)
- CHST3 (carbohydrate sulfotransferase 3)
- COL7A1 (collagen type VII alpha 1 chain)
- COX6A2 (cytochrome c oxidase subunit 6A2)
- CRHR2 (corticotropin releasing hormone receptor 2)
- CTNS (cystinosin, lysosomal cystine transporter)
- CYLD (CYLD lysine 63 deubiquitinase)
- CYP11B1 (cytochrome P450 family 11 subfamily B member 1)
- CYP2A7 (cytochrome P450 family 2 subfamily A member 7)
- CYP3A7 (cytochrome P450 family 3 subfamily A member 7)
- CYTH4 (cytohesin 4)
- DIO2 (iodothyronine deiodinase 2)
- DMWD (DM1 locus, WD repeat containing)
- E2F5 (E2F transcription factor 5)
- EDA (ectodysplasin A)
- EFNB3 (ephrin B3)
- ERC2-IT1 (ERC2 intronic transcript 1)
- F2RL3 (F2R like thrombin or trypsin receptor 3)
- FBXO4 (F-box protein 4)
- FGF17 (fibroblast growth factor 17)
- GABARAPL1 (GABA type A receptor associated protein like 1)
- GCNT3 (glucosaminyl (N-acetyl) transferase 3, mucin type)
- GPR3 (G protein-coupled receptor 3)
- GPSM3 (G protein signaling modulator 3)
- HECW1 (HECT, C2 and WW domain containing E3 ubiquitin protein ligase 1)
- HEG1 (heart development protein with EGF like domains 1)
- ICOSLG (inducible T cell costimulator ligand)
- IFIT1 (interferon induced protein with tetratricopeptide repeats 1)
- IL17RC (interleukin 17 receptor C)
- INHBE (inhibin subunit beta E)
- ITGA7 (integrin subunit alpha 7)
- KCNA6 (potassium voltage-gated channel subfamily A member 6)
- KIR2DL5A (killer cell immunoglobulin like receptor, two Ig domains and long cytoplasmic tail 5A)
- KLF2 (KLF transcription factor 2)
- KRT2 (keratin 2)
- LILRA6 (leukocyte immunoglobulin like receptor A6)
- LILRB3 (leukocyte immunoglobulin like receptor B3)
- LLGL1 (LLGL scribble cell polarity complex component 1)
- LRRC17 (leucine rich repeat containing 17)
- LY6G6C (lymphocyte antigen 6 family member G6C)
- MAFF (MAF bZIP transcription factor F)
- MBNL2 (muscleblind like splicing regulator 2)
- MBP (myelin basic protein)
- MNMIP1 (manchette microtubule inner protein 1)
- MST1 (macrophage stimulating 1)
- MT3 (metallothionein 3)
- MUC5AC (mucin 5AC, oligomeric mucus/gel-forming)
- NIPAL3 (NIPA like domain containing 3)
- NR2E3 (nuclear receptor subfamily 2 group E member 3)
- NXPH3 (neurexophilin 3)
- OR10J1 (olfactory receptor family 10 subfamily J member 1)
- PBXIP1 (PBX homeobox interacting protein 1)
- PCSK6 (proprotein convertase subtilisin/kexin type 6)
- PENK (proenkephalin)
- PFKFB4 (6-phosphofructo-2-kinase/fructose-2,6-biphosphatase 4)
- PGLYRP1 (peptidoglycan recognition protein 1)
- PRM1 (protamine 1)
- PTCRA (pre T cell antigen receptor alpha)
- RBFOX1 (RNA binding fox-1 homolog 1)
- RBMS2 (RNA binding motif single stranded interacting protein 2)
- RND2 (Rho family GTPase 2)
- RPL35A (ribosomal protein L35a)
- SAG (S-antigen visual arrestin)
- SNCA (synuclein alpha)
- SPAG8 (sperm associated antigen 8)
- SRC (SRC proto-oncogene, non-receptor tyrosine kinase)
- SRRT (serrate, RNA effector molecule)
- SYT5 (synaptotagmin 5)
- SZT2 (SZT2 subunit of KICSTOR complex)
- TAAR5 (trace amine associated receptor 5)
- TNFRSF11B (TNF receptor superfamily member 11b)
- TNK2 (tyrosine kinase non receptor 2)
- TRMT9B (tRNA methyltransferase 9B (putative))
- VLDLR (very low density lipoprotein receptor)
- WSCD1 (WSC domain sialate O sulfotransferase 1)
- ZEB1 (zinc finger E-box binding homeobox 1)
- ZMIZ2 (zinc finger MIZ-type containing 2)

Decreased expression (99):
TBC1D2, ZNF750, NME5, ZFHX4, ARSB, MAGEA5P, C3, KRT83, TRIM68, XYLT2, ZBTB6, SLC2A11, ABCB8, COPZ2, HNRNPA3P1, CD82, RND1, TSPYL2, CORO7, MSI1, SEMA4D, KCTD7, TNFSF13, GPR143, H2BC10,
ZNF324, PDIA3, ZNF230, RGS20, RALGPS2, C1orf105, RIN1, INO80D, PALM, SLC9A7, MMP2, ZNF668, TUBA3C, ZBTB39, DSC2, TYRP1, SIRT2, ZNF446, CACNA2D2, HDAC7, ZNF747, MINDY1, ZNF276, LAIR2, MICOS10P1,
BET1L, GTF2A1, TESMIN, TEP1, PRKCE, A1CF, RHBG, MANBA, GUSBP3, CCNK, WDR62, MEFV, KLHL28, DNALI1, ANP32A-IT1, FBXO2, SLC35E3, SECTM1, ZNF701, DFFB, XAB2, SPAG4, EDAR, ZCCHC24, SCARA3,
NOL10, LIN7A, SPINK5, ADAMTS13, APLP1, DENND2B, SLC46A3, NEUROD4, MAGOHB, RCAN3, PTTG3P, MRPL52, FAM131A, FGD1, CATSPERZ, EPB41L5, FBXW7, TBKBP1, OLFML2A, DYM, SERGEF, AHNAK2, NFKBIL1, RFPL1S

Set: profenamine-3376
